Organism: Homo sapiens
Source: Harmonizome dataset Tahoe Therapeutics Tahoe 100M Perturbation Atlas
Set type: drug perturbation
Association: gene-drug perturbation associations by differential expression of gene following drug perturbation
Measurement: gene expression by RNA-seq

Increased expression (100):
- HSP90AB1 (heat shock protein 90 alpha family class B member 1)
- AREG (amphiregulin)
- SLC2A3 (solute carrier family 2 member 3)
- NPM1 (nucleophosmin 1)
- RPL23 (ribosomal protein L23)
- KIF5B (kinesin family member 5B)
- ERRFI1 (ERBB receptor feedback inhibitor 1)
- FXR1 (FMR1 autosomal homolog 1)
- NEK7 (NIMA related kinase 7)
- TPI1 (triosephosphate isomerase 1)
- CXADR (CXADR cell adhesion molecule)
- KDM3A (lysine demethylase 3A)
- MGAT4C (MGAT4 family member C)
- EGLN1 (egl-9 family hypoxia inducible factor 1)
- PPP2R2A (protein phosphatase 2 regulatory subunit Balpha)
- XPO1 (exportin 1)
- OXR1 (oxidation resistance 1)
- EDN1 (endothelin 1)
- TAF1D (TATA-box binding protein associated factor, RNA polymerase I subunit D)
- RPS3 (ribosomal protein S3)
- CKAP5 (cytoskeleton associated protein 5)
- CALM2 (calmodulin 2)
- PUM2 (pumilio RNA binding family member 2)
- HSPD1 (heat shock protein family D (Hsp60) member 1)
- CHD1 (chromodomain helicase DNA binding protein 1)
- GPBP1 (GC-rich promoter binding protein 1)
- TOP2A (DNA topoisomerase II alpha)
- PDK4 (pyruvate dehydrogenase kinase 4)
- PIK3CA (phosphatidylinositol-4,5-bisphosphate 3-kinase catalytic subunit alpha)
- ADAM17 (ADAM metallopeptidase domain 17)
- RNF145 (ring finger protein 145)
- DHX36 (DEAH-box helicase 36)
- FTL (ferritin light chain)
- KMT2E (lysine methyltransferase 2E (inactive))
- ARHGAP12 (Rho GTPase activating protein 12)
- SPAG9 (sperm associated antigen 9)
- BIRC2 (baculoviral IAP repeat containing 2)
- ARL6IP1 (ARL6 interacting reticulophagy regulator 1)
- TNPO1 (transportin 1)
- SF3B2 (splicing factor 3b subunit 2)
- USP15 (ubiquitin specific peptidase 15)
- PJA2 (praja ring finger ubiquitin ligase 2)
- PLK2 (polo like kinase 2)
- NCKAP1 (NCK associated protein 1)
- PABPC1 (poly(A) binding protein cytoplasmic 1)
- TFG (trafficking from ER to golgi regulator)
- GASK1B (golgi associated kinase 1B)
- ATP2C1 (ATPase secretory pathway Ca2+ transporting 1)
- MED13L (mediator complex subunit 13L)
- WDR43 (WD repeat domain 43)
- RPS7 (ribosomal protein S7)
- HNRNPA2B1 (heterogeneous nuclear ribonucleoprotein A2/B1)
- ARID4B (AT-rich interaction domain 4B)
- RPL19 (ribosomal protein L19)
- RLF (RLF zinc finger)
- MARCHF6 (membrane associated ring-CH-type finger 6)
- NACA (nascent polypeptide associated complex subunit alpha)
- SET (SET nuclear proto-oncogene)
- HMGB2 (high mobility group box 2)
- CLDND1 (claudin domain containing 1)
- MATR3 (matrin 3)
- DKK1 (dickkopf Wnt signaling pathway inhibitor 1)
- MPG (N-methylpurine DNA glycosylase)
- RPL26 (ribosomal protein L26)
- STRN3 (striatin 3)
- CLDN1 (claudin 1)
- HSPA4 (heat shock protein family A (Hsp70) member 4)
- PHF3 (PHD finger protein 3)
- EIF1 (eukaryotic translation initiation factor 1)
- SERINC1 (serine incorporator 1)
- EEF2 (eukaryotic translation elongation factor 2)
- PICALM (phosphatidylinositol binding clathrin assembly protein)
- ITGB1 (integrin subunit beta 1)
- CRISPLD1 (cysteine rich secretory protein LCCL domain containing 1)
- RACK1 (receptor for activated C kinase 1)
- YBX3 (Y-box binding protein 3)
- PSMD2 (proteasome 26S subunit ubiquitin receptor, non-ATPase 2)
- HNRNPR (heterogeneous nuclear ribonucleoprotein R)
- RICTOR (RPTOR independent companion of MTOR complex 2)
- TPR (translocated promoter region, nuclear basket protein)
- GOLGA4 (golgin A4)
- YBX1 (Y-box binding protein 1)
- BIRC6 (baculoviral IAP repeat containing 6)
- RAD21 (RAD21 cohesin complex component)
- PSME4 (proteasome activator subunit 4)
- THOC1 (THO complex subunit 1)
- CPOX (coproporphyrinogen oxidase)
- ETNK1 (ethanolamine kinase 1)
- HNRNPU (heterogeneous nuclear ribonucleoprotein U)
- ELF2 (E74 like ETS transcription factor 2)
- PTGES3 (prostaglandin E synthase 3)
- OGA (O-GlcNAcase)
- NUCKS1 (nuclear casein kinase and cyclin dependent kinase substrate 1)
- BRWD3 (bromodomain and WD repeat domain containing 3)
- IPMK (inositol polyphosphate multikinase)
- S100A6 (S100 calcium binding protein A6)
- EIF3A (eukaryotic translation initiation factor 3 subunit A)
- ALDH1A1 (aldehyde dehydrogenase 1 family member A1)
- RPLP0 (ribosomal protein lateral stalk subunit P0)
- ELP2 (elongator acetyltransferase complex subunit 2)

Decreased expression (100):
- SEMA3A (semaphorin 3A)
- GAPDH (glyceraldehyde-3-phosphate dehydrogenase)
- NLGN1 (neuroligin 1)
- SCD (stearoyl-CoA desaturase)
- ACTG1 (actin gamma 1)
- PDE4D (phosphodiesterase 4D)
- HMGA2 (high mobility group AT-hook 2)
- EHBP1 (EH domain binding protein 1)
- ANKRD12 (ankyrin repeat domain 12)
- EGR1 (early growth response 1)
- YAP1 (Yes1 associated transcriptional regulator)
- RAB7A (RAB7A, member RAS oncogene family)
- NHSL1 (NHS like 1)
- PITPNC1 (phosphatidylinositol transfer protein cytoplasmic 1)
- MMP12 (matrix metallopeptidase 12)
- ERO1A (endoplasmic reticulum oxidoreductase 1 alpha)
- JMJD1C (jumonji domain containing 1C)
- LRRTM4 (leucine rich repeat transmembrane neuronal 4)
- SLC38A2 (solute carrier family 38 member 2)
- AGAP1 (ArfGAP with GTPase domain, ankyrin repeat and PH domain 1)
- ROBO2 (roundabout guidance receptor 2)
- TAS2R14 (taste 2 receptor member 14)
- CMIP (c-Maf inducing protein)
- SMURF2 (SMAD specific E3 ubiquitin protein ligase 2)
- P4HB (prolyl 4-hydroxylase subunit beta)
- IMMP2L (inner mitochondrial membrane peptidase subunit 2)
- ANKRD17 (ankyrin repeat domain 17)
- RABGAP1L (RAB GTPase activating protein 1 like)
- EIF4G3 (eukaryotic translation initiation factor 4 gamma 3)
- PCDH7 (protocadherin 7)
- ANKRD28 (ankyrin repeat domain 28)
- ASPH (aspartate beta-hydroxylase)
- CUBN (cubilin)
- SERPINB2 (serpin family B member 2)
- SMC4 (structural maintenance of chromosomes 4)
- RASAL2 (RAS protein activator like 2)
- BPTF (bromodomain PHD finger transcription factor)
- L3MBTL4 (L3MBTL histone methyl-lysine binding protein 4)
- VIM (vimentin)
- RTN4 (reticulon 4)
- MAP1B (microtubule associated protein 1B)
- SEMA3C (semaphorin 3C)
- CUX1 (cut like homeobox 1)
- BCHE (butyrylcholinesterase)
- MACF1 (microtubule actin crosslinking factor 1)
- KCNQ5 (potassium voltage-gated channel subfamily Q member 5)
- ERC1 (ELKS/RAB6-interacting/CAST family member 1)
- ANK2 (ankyrin 2)
- MSRB3 (methionine sulfoxide reductase B3)
- USP34 (ubiquitin specific peptidase 34)
- PDGFC (platelet derived growth factor C)
- ANKS1B (ankyrin repeat and sterile alpha motif domain containing 1B)
- RERE (arginine-glutamic acid dipeptide repeats)
- RIMS2 (regulating synaptic membrane exocytosis 2)
- R3HDM2 (R3H domain containing 2)
- TPM4 (tropomyosin 4)
- EXOC4 (exocyst complex component 4)
- TUBA1B (tubulin alpha 1b)
- SETX (senataxin)
- MKI67 (marker of proliferation Ki-67)
- SRGAP1 (SLIT-ROBO Rho GTPase activating protein 1)
- PMEPA1 (prostate transmembrane protein, androgen induced 1)
- BRD4 (bromodomain containing 4)
- POLR2A (RNA polymerase II subunit A)
- RAD51B (RAD51 paralog B)
- CDH12 (cadherin 12)
- GCG (glucagon)
- MTAP (methylthioadenosine phosphorylase)
- NABP1 (nucleic acid binding protein 1)
- SLC7A11 (solute carrier family 7 member 11)
- ITGBL1 (integrin subunit beta like 1)
- CCN2 (cellular communication network factor 2)
- BABAM2 (BRISC and BRCA1 A complex member 2)
- TNFRSF10B (TNF receptor superfamily member 10b)
- WWOX (WW domain containing oxidoreductase)
- UBE2E2 (ubiquitin conjugating enzyme E2 E2)
- ATP9A (ATPase phospholipid transporting 9A)
- CSMD3 (CUB and Sushi multiple domains 3)
- ZNF804A (zinc finger protein 804A)
- HSPA9 (heat shock protein family A (Hsp70) member 9)
- LRMDA (leucine rich melanocyte differentiation associated)
- NEBL (nebulette)
- PPP1R9A (protein phosphatase 1 regulatory subunit 9A)
- FUS (FUS DNA/RNA binding protein)
- COMMD10 (COMM domain containing 10)
- IARS1 (isoleucyl-tRNA synthetase 1)
- HSP90AA1 (heat shock protein 90 alpha family class A member 1)
- DLC1 (DLC1 Rho GTPase activating protein)
- GOLT1A (golgi transport 1A)
- ZNF638 (zinc finger protein 638)
- FAF1 (Fas associated factor 1)
- MTCL1 (microtubule crosslinking factor 1)
- MAP1LC3B (microtubule associated protein 1 light chain 3 beta)
- PHF14 (PHD finger protein 14)
- AHNAK (AHNAK nucleoprotein)
- KSR2 (kinase suppressor of ras 2)
- ADIPOR2 (adiponectin receptor 2)
- DPYD (dihydropyrimidine dehydrogenase)
- TPT1 (tumor protein, translationally-controlled 1)
- FADS2 (fatty acid desaturase 2)

Gene list: Loperamide (hydrochloride)_A-427
Loperamide (hydrochloride) perturbation in A-427 cell line (Tahoe Therapeutics)
